Gene list: salsolidin-4810
Species: Homo sapiens
Database: Harmonizome dataset CMAP Signatures of Differentially Expressed Genes for Small Molecules
Set type: small molecule perturbation
Association: gene-small molecule associations by differential expression of gene following small molecule perturbation
Measurement: gene expression by microarray

Increased expression (99):
- LAIR2 (leukocyte associated immunoglobulin like receptor 2)
- ALOXE3 (arachidonate epidermal lipoxygenase 3)
- EMX1 (empty spiracles homeobox 1)
- DEPP1 (DEPP autophagy regulator 1)
- CPQ (carboxypeptidase Q)
- PKD2L2 (polycystin 2 like 2, transient receptor potential cation channel)
- FCGBP (Fc gamma binding protein)
- OSBP2 (oxysterol binding protein 2)
- DUSP10 (dual specificity phosphatase 10)
- SERPINB3 (serpin family B member 3)
- OR2H2 (olfactory receptor family 2 subfamily H member 2)
- PRB1 (proline rich protein BstNI subfamily 1)
- TP63 (tumor protein p63)
- CYP3A4 (cytochrome P450 family 3 subfamily A member 4)
- CEACAM4 (CEA cell adhesion molecule 4)
- LILRB3 (leukocyte immunoglobulin like receptor B3)
- LMO1 (LIM domain only 1)
- ANGPT2 (angiopoietin 2)
- EPAS1 (endothelial PAS domain protein 1)
- EGR1 (early growth response 1)
- LOX (lysyl oxidase)
- OAZ3 (ornithine decarboxylase antizyme 3)
- ACRV1 (acrosomal vesicle protein 1)
- CCDC198 (coiled-coil domain containing 198)
- MST1 (macrophage stimulating 1)
- CTNS (cystinosin, lysosomal cystine transporter)
- VCAN (versican)
- MRAS (muscle RAS oncogene homolog)
- CTSE (cathepsin E)
- ZNF134 (zinc finger protein 134)
- TRIP11 (thyroid hormone receptor interactor 11)
- PRELP (proline and arginine rich end leucine rich repeat protein)
- EGF (epidermal growth factor)
- GAD1 (glutamate decarboxylase 1)
- CES1 (carboxylesterase 1)
- GPATCH2L (G-patch domain containing 2 like)
- SIGLEC5 (sialic acid binding Ig like lectin 5)
- GJA8 (gap junction protein alpha 8)
- KLK13 (kallikrein related peptidase 13)
- CADM3 (cell adhesion molecule 3)
- LSP1 (lymphocyte specific protein 1)
- IKBKB (inhibitor of nuclear factor kappa B kinase subunit beta)
- SPPL2B (signal peptide peptidase like 2B)
- HAP1 (huntingtin associated protein 1)
- PAX8 (paired box 8)
- IL1RN (interleukin 1 receptor antagonist)
- SLC24A1 (solute carrier family 24 member 1)
- GLI2 (GLI family zinc finger 2)
- CACNA1A (calcium voltage-gated channel subunit alpha1 A)
- SSX3 (SSX family member 3)
- HAO2 (hydroxyacid oxidase 2)
- TREX1 (three prime repair exonuclease 1)
- MINK1 (misshapen like kinase 1)
- IFT54 (intraflagellar transport 54)
- DNAJC4 (DnaJ heat shock protein family (Hsp40) member C4)
- INHBA (inhibin subunit beta A)
- WNT10B (Wnt family member 10B)
- DDR1-DT (DDR1 divergent transcript)
- PACRG (parkin coregulated)
- AFDN (afadin, adherens junction formation factor)
- PARP8 (poly(ADP-ribose) polymerase family member 8)
- ERG28 (ergosterol biosynthesis 28 homolog)
- PAPPA2 (pappalysin 2)
- NCR2 (natural cytotoxicity triggering receptor 2)
- NRG2 (neuregulin 2)
- BIN1 (bridging integrator 1)
- UBXN1 (UBX domain protein 1)
- PMP2 (peripheral myelin protein 2)
- COL14A1 (collagen type XIV alpha 1 chain)
- ADD2 (adducin 2)
- TBXA2R (thromboxane A2 receptor)
- LOC100286895 (cell division cycle 27 homolog pseudogene)
- GPR161 (G protein-coupled receptor 161)
- LAMA4 (laminin subunit alpha 4)
- TSKS (testis specific serine kinase substrate)
- RIF1 (replication timing regulatory factor 1)
- JAG1 (jagged canonical Notch ligand 1)
- SSX1 (SSX family member 1)
- AIPL1 (AIP like 1 HSP90 co-chaperone)
- UNC13A (unc-13 homolog A)
- GPR68 (G protein-coupled receptor 68)
- BTF3P11 (basic transcription factor 3 pseudogene 11)
- NCOR2 (nuclear receptor corepressor 2)
- HPX (hemopexin)
- ATN1 (atrophin 1)
- YIF1B (Yip1 interacting factor homolog B, membrane trafficking protein)
- PML (PML nuclear body scaffold)
- CHRNE (cholinergic receptor nicotinic epsilon subunit)
- POU2F3 (POU class 2 homeobox 3)
- TASL (TLR adaptor interacting with endolysosomal SLC15A4)
- COL1A1 (collagen type I alpha 1 chain)
- IGHA1 (immunoglobulin heavy constant alpha 1)
- CLTB (clathrin light chain B)
- MMP13 (matrix metallopeptidase 13)
- FGF16 (fibroblast growth factor 16)
- OCA2 (OCA2 melanosomal transmembrane protein)
- APBA2 (amyloid beta precursor protein binding family A member 2)
- GRIN2C (glutamate ionotropic receptor NMDA type subunit 2C)
- EPS15L1 (epidermal growth factor receptor pathway substrate 15 like 1)

Decreased expression (99):
GAREM1 RFWD3 POMZP3 CAPG ZW10 LYRM2 GTF2H3 KRT8P12 RBL1 MORC3 SNIP1 CLDN4 SMUG1 SYTL2 SPINK4 TIMM17B SLC25A28 PUS7L H1-3 CEP70 BBS1 XYLT2 FKBP10 DCUN1D2 ATAD5
TUBA3C LSM7 DZANK1 TNFRSF12A ADGRA3 GMPR2 C21orf91 ERCC3 SLC22A4 HSPA4L ZBTB48 FOXA1 THOP1 STAG3 RAB5C FBXL15 RAB4B WDR18 ITPRID2 S100A6 IREB2 MPDU1 PLD3 DNAJC7 RMND1
UAP1L1 NUDT6 PRR7 MTHFS HP1BP3 NTHL1 CWC25 ELP3 STARD5 ASPHD1 KPNA4 SIK1 ZNF586 ID1 BRAF SLC20A2 SCFD1 EXOSC5 GPALPP1 AKTIP SCPEP1 TCTN1 GTF2I SYT17 EPHA4
NOL6 AHDC1 SAV1 CST6 LGALS3BP CCNJ LIN7B CASD1 POLR2F HAUS6 RFTN1 RAC3 MANEA CBR4 CASP3 GINS4 CRELD1 STARD13 ZNF180 ERF ERI3 GPRASP1 YIPF5 ALKBH4
